Set: BRD-K01278504
Species: Homo sapiens
Database: Harmonizome dataset LINCS L1000 CMAP Chemical Perturbation Consensus Signatures
Set type: small molecule perturbation
Association: gene-small molecule associations by differential expression of gene following small molecule perturbation
Measurement: gene expression by L1000 assay

Increased expression (225):
PPFIBP2 LDLRAD4 TERF2 ZNF395 VPS33B IKBKB PPFIA1 PFN2 WDR59 POLDIP3 KIF4A USP47 H2AX JUP RBFOX2 THRA DIP2C BAZ1B ILF3 PHLPP2 INSR EIPR1 RGS16 SPG7 SLC38A10
AKAP9 GLG1 GORASP1 PBX1 WWOX PATZ1 PSRC1 TRIM52 NUMA1 RUFY3 PKM TBL3 LBH ZNF302 FADD ACIN1 PLA2G1B NR3C2 PEF1 CBX7 TREM1 MYLK TCF4 CBX5 KRT15
TTI2 AMT CCDC81 ZNF281 LMF1 ZC4H2 IGSF6 CEP350 PLCH1 CTDP1 FAHD2A ACTN1 LHPP CENPF DENND1B INTS3 ADM EFHD1 CLASP1 GPATCH1 IQGAP2 RBM41 PIKFYVE GJA1 LRP5L
ABCD4 NSMCE4A PCBP2 GGA2 MSRB1 PHF21A YWHAH CDC20 MYO9A KLHL3 PRSS16 ABCB7 ZBED5 ERCC3 TSC2 MXRA5 SLC2A6 LTF CAPN1 ZCCHC2 RBM4B HAUS5 UBE2O ZBTB40 MTM1
SCGB2A2 SMARCB1 PHLPP1 RSBN1 TCF20 RGS13 DGLUCY ARID5A PPME1 NUCLEOLIN IST1 TMBIM1 CCNB1 MPST IPO9 RANBP10 FAM13A PPP6R3 DGCR8 PRTN3 LRRN2 LEFTY1 CENPE TASOR2 SORBS2
DCTN2 ANO1 GRK3 IL1RAPL2 CENPT IGFBP5 ATP9A NF1 DHDDS ROCK2 ST18 STX4 CAMK2N1 USP22 GTPBP1 GCG LARP4B SCGB1D2 APOL1 MPO COL11A1 CTIF NFASC C2orf68 LRP6
SOCS5 VPS72 GLA GABRB1 WBP1L CEACAM7 PLSCR4 WDFY3 MOK MAP3K7CL MAP7D3 RTCB LRP5 GSDMB MAP1S RFWD3 SLC23A2 EDC4 TPST2 KAT6B ZMIZ1 PPP1R10 NCOA1 GMPR2 BCR
CLDN8 ELMO1 FGFR1 TUBB4B MAGI2 PHF3 VPS16 SYT11 GABRB3 OLFM4 NEK2 SAFB2 CHD4 IL4R SOCS6 ZSWIM8 LASP1 DLG3 KIF2C DPY19L2P2 TSPYL5 PRC1 CUL4A ZNF204P SIRT4
EIF3L OBSL1 GREM1 KIAA0930 CRKL GOT2 ARHGEF7 PMPCA MBOAT2 PER2 PUM1 PCF11 TBC1D13 GNB5 SMARCA1 TXN2 STIM1 TOPORS CIB1 GSTM4 RECK GSPT2 ARHGAP44 IFT140 GRAMD4

Decreased expression (257):
FEZ1 ASCC3 VWA7 KLK14 ZNF550 ROBO4 XPOT CHRNE SSX3 CTTN DNASE2 ARPC3 ANKRD40 CYP1A1 TIMM22 HYAL4 GFRA3 SHMT1 ZNF134 MMP17 FGF6 MYO16 GNS ARR3 PRRG3
DISC1 ATG3 RAP1B MAL CDK17 CBX2 PRKAA1 HUS1 LACTB2 ANXA5 OSMR HOXC13 KANSL3 DIO3 ELOC GPC4 ETS1 MAGEC2 GEMIN7 CDX4 ADAMTS8 TMEM209 TCHH FNDC8 RHEBP1
ABO HABP4 RAMP2 POM121 CATSPERZ LCN1 HOXB1 OXCT2 SOCS2 HLA-G CLDN16 GRPEL1 CDSN ZNF391 MIA TREX2 CRYGC KIR3DL3 IL37 GVINP1 SPANXD SPCS1 IBA57 ABCF2 SLC24A2
LCE2B RAC3 NOS1 INO80D LY6G6C MCTP1 CHST2 MCL1 HKDC1 NCBP2 CDKL2 DNAJC2 RPRM DDX51 IFI27 FGF22 IL36RN CRCT1 PARD6B PRM1 EPPK1 DNAJB5 GJD2 ALOXE3 CRYBB3
UFM1 FOXN3-AS2 ARHGEF5 DNAH3 HRH2 NAA16 GNPDA1 ACTL7B ACTL7A ACSM1 SLC6A15 BCAS3 EMD DEFB4A CHRNA9 ABCG4 SLC49A3 H1-1 PRLH TRHR FFAR3 CDH5 FZD8 C22orf31 NFKB2
SAMHD1 PMS2P5 IL33R MED31 KCNH4 PCDHA10 KCNA10 CCT2 GSN IFI44 PROCR SSR1 GRAP ZNF551 GUF1 HAAO TEX28 PSORS1C2 SRY NOVA2 TNP1 TLX1 PXMP4 BMAL1 TSLIG2
RHOA OAS2 NPPA TSR1 DCAKD ADCYAP1R1 INSL3 ZFAND1 MASP1 TSKS PRKCG ESPN NAP1L1 IL17B SLC13A2 HEYL ZNF419 MAFK RAB3D TSPAN32 ZNF428 CSF3 LIM2 ASMTL-AS1 GUK1
BAG1 LOC283683 RNF14 DKK4 FGF21 MOCS3 ZBTB7B ADPRH ALOX15B MFNG OBSCN ZNF771 NDUFS6 RER1 SEMA3B RPL26 CNTN6 RCC1 ETS2 KCNMB4 ACVRL1 IARS1 SOHLH2 OR51E2 ULBP1
GJC1 ANGPTL7 SLC25A32 LYVE1 BUD23 TIE1 ADAMTS13 TMEM33 SLC6A11 HACD3 SPON2 ARSD ADH5 DEGS1 PRR34 OBP2A TAF6L MTHFR PCDHB13 SLC50A1 CRADD PTK6 SLAMF7 PPID TSSK2
GP9 PAX1 CPA4 RHOD RSPH6A SNCA GRK1 MMP10 CSH1 EIF2S3 ACP1 GPR137B RPL7 PPCS STRN DUSP14 VPS53 POM121L2 NID1 WNT7A PDGFA PIEZO2 KPLCE MICA SCNN1D
TGM3 PDZD7 NMUR1 COL4A2 GDF2 CYTH3 GDF15
